Organism: Homo sapiens
Source: Enrichr library LINCS L1000 Chem Pert
Set type: genes differentially expressed after treatment with a drug or compound
Resource: https://clue.io/

Up-regulated or higher (78):
STXBP2 KXD1 ARHGAP35 ENDOU ENSA FERRY3 GRIK1 FOXRED2 KIF5C RGS9 CCL25 CTF1 ADH5 DNAH9 ENTREP3 CCHCR1 RBM15B EPOR FAM149B1 C11orf71 CDX1 ZXDC SLC27A3 SNCA CROCC
COL8A2 MVB12B AAMDC ZXDB BTF3P11 DRD2 ADCY2 DTNA CYP2W1 CAPG HSD17B11 CLU CEP68 KCNMA1 MNAT1 YIPF1 DHX9 UBE2C MIA2 TFPI JPT2 CLIP1 DYRK1B PPFIBP2 RFC2
NPAT UBQLN2 DCAF10 HAVCR1 ZNF329 JAKMIP2 CDH3 VWA7 MAIP1 PCDH7 HEY1 ZNF83 ANP32A SMNDC1 COL1A1 ZWINT ACTG1 ASRGL1 TCERG1 NPHP4 DYNC2LI1 CD4 ZWILCH NCAPD2 MAGOHB
JUN PRKAG2 GRID2

Down-regulated or lower (30):
AIMP2 ASGR2 ATP5MJ CACNA1I CAMK2B CANT1 CAPRIN1 CAPRIN2 CASP3 CCNL2 CTNNA1 CYP1A1 DAXX DFFB DLK2 DNPH1 EGFR FHL2 GABRR2 GAPDH GCAT GNAS HROB HSPA1A HUS1
OXCT1 PHGDH PTPRK RPN1 TP53BP1

Gene list: CPC018 A375 6H-cccp-10.0
